Srf KO mouse GSE1948 sample 1185
Mus musculus, Enrichr library Gene Perturbations from GEO

Study: GSE1948
Set type: genes differentially expressed after knockdown, knockout, mutation or overexpression of the named gene
Resource: http://www.ncbi.nlm.nih.gov/geo/

Up-regulated or higher (305):
Ca2, Hif1a, Gm14326, Rnf181, Krt17, Siah1b, Ppia, Tm7sf3, Psmd4, Socs2, Hspa9, Timm13, Thrsp, Atp6v1a, Timm17a, Srsf5, Sema4b, Dusp2, Mrpl51, Rnf26, Tbrg1, Smad7, Mrps14, Mdh2, Usp9x,
F3, Gm3724, Atf1, Dbi, Sqstm1, Ctsl, Hspa4, Rab9, Ahcyl1, Emp1, Psmc6, Mki67, Akr1b8, Sfxn1, Alas1, Ctnna1, Cbfb, Pabpc1, Crct1, Actr10, Psma3, Slc20a1, Nsmce4a, Eif1, Vcp,
Sgk1, Csrp1, Rest, Cstb, Ect2, Nckap1, Calu, Trap1a, Ppp1cc, H3c11, Cldn4, Zfp42, Srp14, Cnn1, Gm5643, Ndufb5, Atp6v1b2, Tgif1, Upp1, Fabp3, Eprs1, Pla2g7, Ago2, Cebpb, Rpl10,
Gadd45a, Sox2, Usp48, Cyba, Prpf8, Pdgfa, Ncoa4-ps, Ptp4a1, Scd2, Ndufa5, Sfn, S100a6, Morf4l1, Rnf208, Ftl1-ps2, Gm7334, Slc35b1, Rbbp7, Rpl23a, Foxl1, Grn, Mpdu1, Jarid2, Psap, Hmgcs1,
Rpl8, Clic4, Plk2, Acaa2, H1f0, Egr2, Ssr2, Polr2a, Capns1, Uqcrb, Cox6c, Huwe1, Prkar1a, Gsk3a, Yes1, Sp3, Nfyb, Noct, Eif3c, Ass1, Jade1, Nid2, Tnpo3, Smc4, Atp5f1a,
Uqcrc1, Psmc2, Lin7c, Clk1, Slc25a20, Ptma, Plxna3, Actc1, Rpl12-ps1, Nop56, Dynlt1a, Sct, Anln, Tfcp2l1, Rsrp1, Col4a1, Slc25a39, Ddit4, Pip5k1a, Prc1, Frrs1, Id2, Hgs, Scd1, Slc4a7,
Efna3, G3bp2, Eif2s2, Tnip1, Zfp36l1, M6pr-ps, Fn1, Klhdc2, Acta1, Hspe1, Rnf149, Ptbp3, Gstp1, Cpt1a, Etfa, Zfp281, Isg15, Hspa8, Ndfip1, Eif4a3, Zmynd11, Smc2, Rpl27a, Ctsa, Atp6v1d,
Glud1, Ubc, Htra1, Hypk, Rps15a, G3bp1, Gtpbp4, Klf4, Myo10, Cavin1, Ints3, Chd4, Unc119b, Rpl39l, Acp6, Arhgdia, Txnrd1, Retreg1, Oga, Rpl3, Ndufb3, Matr3, Cyb5r3, Rpl7, Gm4983,
Tmem37, Ei24, Fscn1, Anp32b, Zmiz2, Glg1, Slc12a2, Xpo1, Lypla1, Kdelr3, Timp1, Crlf3, Calm1, Ivns1abp, Sf3b2, Arhgdib, Marchf5, Asns, Egr1, Cox5b, Csde1, Gpi1, Kif22, Tob1, Sun2,
Spp1, Fdft1, Rps17, Eif4a2, Laptm5, Gng5, Kpnb1, Scpep1, Uchl1, Tbx3, Pak1ip1, Gm6570, Ly6c1, Napsa, H3f3b, Cox6a1, Zic3, LOC100503116, B2m, Klf2, Cs, Surf4, Plaur, Ubl3, Chmp6,
Htt, Rps5, Aurka, Hck, Cystm1, Hspd1, Tagln, Gm11847, LOC100048884, Ctsb, Chuk, Fasn, Tex19.1, Top2a, Ppp2r5a, Adprh, Klf9, Tmem131, Kpna2, Ddx3x, Cd9, Vcl, Dppa2, Gltp, Apoc1,
Rbx1, Ppp1r15b, Top1, Rpl21, Polr2l, Ywhab, Ranbp1, Ywhaq, Fth1, Sqle, Me1, Parp1, Ptms, Arpc2, Hdac6, Golga7, Zfp97, Csnk1a1, Anapc11, Mrps31, H2az1, Atp1b3, Akap12, Tax1bp1, Sp1,
Dpm1, Nppb, Igfbp6, Dnmt3a, Epn1

Down-regulated or lower (295):
Abcf1, Acta2, Actb, Actg1, Actg2, Actr3, Adh5, Adrm1, Aldh7a1, Ankrd10, Ap2m1, Apex1, Apoe, Arf1, Arl2bp, Arpc3, Atox1, Atp5f1e, Atp5mj, Atp5mk, Banf1, Bax, Bdnf, Bex4, Bsg,
Bzw2, Capn2, Capzb, Ccn2, Cct3, Cd24a, Cdc20, Cdc37, Cdc42, Cdc42se2, Cdca4, Cdk4, Cdkn1c, Cdt1, Cfl1, Chchd10, Chrac1, Cks1b, Clmb, Clns1a, Cnbp, Cnn2, Cog6, Cox7b, Cox7c,
Cpne3, Csnk1g2, Csrp2, Ctps1, Ctsd, Dcaf13, Dctn3, Dctpp1, Ddah2, Ddb1, Ddx21, Ddx3y, Dmtn, Dnajc8, Dpy30, Dscaml1, Dstn, Dtymk, Dynll1, Eed, Eef1a1, Eef2, Ehmt2, Eif2s3y, Eif3k,
Emc8, Emd, Esd, Exosc7, F11r, Fgf4, Fh1, Fkbp4, Gar1, Gbx2, Gldc, Glrx3, Gm10221, Gm10845, Gm7426, Gnas, Gng10, Gpx4, Grk6, Gsn, Gsta4, Gstt2, Gtf2f2, H19, H2ac6,
Hat1, Hint1, Hk1, Hmga2, Hmgb2, Hmgn1, Hnrnpl, Hnrnpm, Hoxd9, Id1, Ier2, Ifitm2, Ipo5, Itgb1, Itm2b, Klf5, Krt18, Krt8, Laptm4b, Lefty1, Lgals1, Llgl2, Lsm4, Lsm7, Ltbp4,
Luc7l3, Maf1, Mafk, Marcksl1, Mbd3, Mcm5, Mest, Micos13, Mrpl40, Mrps18b, Mrps24, Msh2, Mt1, Myadm, Myl12a, Myl12b, Ndufa11, Ndufa7, Ndufb2, Ndufv2, Nedd8, Nhp2, Nme3, Nop10, Nr0b1,
Nt5dc2, Nucleolin, Nup54, Nutf2, Oaz1-ps, Id3, Pabpn1, Pawr, Pcbp1, Pdha1, Peg3, Pfdn6, Pfkl, Pfn1, Pgls, Phc1, Phgdh, Phldb2, Pim1, Pim3, Pip5k1c, Pkm, Plp2, Pmm1, Pnp,
Polr1h, Pomp, Pou5f1, Ppp2r5c, Prdx4, Prdx6, Prdx6b, Prkcsh, Prmt1, Psat1, Psma2, Psma4, Psma5, Psmb1, Psmb3, Psmb7, Psmd7, Psmd8, Lars1, Pmp22, Qdpr, Rabac1, Rack1, Raly, Rbm3,
Rbpms, Rcn2, Renbp, Rhox5, Rnaseh2c, Rnf10, Rnps1, Rpl10a, Rpl13, Rpl13a, Rpl19, Rpl27a-ps4, Rpl28, Rpl36, Rpl37, Rpl37a, Rpl5, Rps10, Rps12, Rps2, Rps23, Rps25, Rps26, Rps28, Rps3a1,
Rps6, Rpsa-ps10, S100a10, S100a11, S100a13, Sars1, Sat1, Sbds, Sec13, Sec14l1, Selenoh, Senp3, Serpinh1, Set, Sf3b5, Sf3b6, Sgip1, Sinhcaf, Siva1, Slc25a4, Snrnp25, Snrp1c-ps2, Snrpd2, Snrpg, Snu13,
Sod1, Sox11, Srm, Srsf2, Sstr3, Ssu72, Stip1, Stmn1, Sugt1, Sumo3, Swi5, Syce2, Syngr1, Tcf15, Tkt, Tmem160, Tmsb10, Tmsb4x, Tpi1, Tpm4, Tpt1, Trh, Trim28, Trir, Tsc22d1,
Tsen34, Tspan4, Tuba1a, Tubb5, U2af1, Ubb, Ube2r2, Ube2s, Ubr7, Uhrf1, Uqcr10, Uqcrq, Use1, Vars1, Vps28, Vps29, Wdr1, Wls, Xpo7, Ybx1
